# LJP008 HCC515 24H-AZ20-3.33

Organism: Homo sapiens
Source: Enrichr library LINCS L1000 Chem Pert
Set type: genes differentially expressed after treatment with a drug or compound
Resource: https://clue.io/

Up-regulated or higher (108):
ADAM28, ANGPT1, APOBEC3B, ARHGAP6, ARID4B, ARMCX1, ATF3, AZU1, BEX1, BHLHE41, BTG2, BTG3, CCDC92, CCL5, CD302, CDC42EP3, CDKN1A, CDKN1B, CFD, CGRRF1, CIRBP, CLC, COL1A1, COL1A2, CRIP1,
DCLK1, DDB2, DDIT3, DDX3Y, DNAJB2, DUSP1, EDNRB, EGR1, EIF1AY, EIF5, ELANE, ELOVL5, EZH2, FAM117A, FOS, FOSB, FOSL1, FOXO3, GADD45A, GSTT1, GUSB, H1-0, H1-10, HACD1, HOXD1,
HSD17B11, IDS, IER5, IFRD1, IGHD, IGHM, ISG20, KDM3A, LACTB2, LMO3, MAP1LC3B, MCL1, MIR22HG, MYBL1, NEAT1, NEU1, NFKB2, NID1, OLFML2A, PAN2, PHLDA2, PILRB, PPP1R15A, PPP2R3C, PTX3,
RAD9A, RBKS, RELB, RGS10, RIOK3, ROBO1, RPS4Y1, RRAGD, SCAND1, SMC4, SNHG32, SOX11, SPAG9, SQSTM1, SYNE3, TAF1D, TCEAL9, TENT5A, TKTL1, TMSB15A, TP53, TSC22D3, TSPAN8, TSPYL2, TUBB2A,
TUFT1, TXNDC9, TXNL4B, UCHL1, WEE1, YBX3, ZNF274, ZSCAN18

Down-regulated or lower (61):
- IQGAP2 (IQ motif containing GTPase activating protein 2)
- LEFTY2 (left-right determination factor 2)
- ENO1 (enolase 1)
- VSNL1 (visinin like 1)
- AK4 (adenylate kinase 4)
- KAZN (kazrin, periplakin interacting protein)
- CA12 (carbonic anhydrase 12)
- CCL2 (C-C motif chemokine ligand 2)
- AUTS2 (activator of transcription and developmental regulator AUTS2)
- BLNK (B cell linker)
- RELN (reelin)
- LAPTM4B (lysosomal protein transmembrane 4 beta)
- LCN2 (lipocalin 2)
- SLC39A14 (solute carrier family 39 member 14)
- TPM4 (tropomyosin 4)
- SPP1 (secreted phosphoprotein 1)
- CYP3A5 (cytochrome P450 family 3 subfamily A member 5)
- LAMB1 (laminin subunit beta 1)
- TMEM97 (transmembrane protein 97)
- HSPD1 (heat shock protein family D (Hsp60) member 1)
- HPRT1 (hypoxanthine phosphoribosyltransferase 1)
- TFRC (transferrin receptor)
- LITAF (lipopolysaccharide induced TNF factor)
- PGM1 (phosphoglucomutase 1)
- RARRES2 (retinoic acid receptor responder 2)
- CTSZ (cathepsin Z)
- GAL (galanin and GMAP prepropeptide)
- DDIT4 (DNA damage inducible transcript 4)
- ADD3 (adducin 3)
- PTGIS (prostaglandin I2 synthase)
- CRIM1 (cysteine rich transmembrane BMP regulator 1)
- CALD1 (caldesmon 1)
- KCTD12 (potassium channel tetramerization domain containing 12)
- SNX10 (sorting nexin 10)
- FABP5 (fatty acid binding protein 5)
- PSD3 (pleckstrin and Sec7 domain containing 3)
- FLRT2 (fibronectin leucine rich transmembrane protein 2)
- FAM162A (family with sequence similarity 162 member A)
- PROM1 (prominin 1)
- LGALS3BP (galectin 3 binding protein)
- B4GALT5 (beta-1,4-galactosyltransferase 5)
- PUDP (pseudouridine 5'-phosphatase)
- EPHX1 (epoxide hydrolase 1)
- LDHA (lactate dehydrogenase A)
- PGK1 (phosphoglycerate kinase 1)
- MREG (melanoregulin)
- ATP1B1 (ATPase Na+/K+ transporting subunit beta 1)
- ITGA6 (integrin subunit alpha 6)
- CASK (calcium/calmodulin dependent serine protein kinase)
- PGAM1 (phosphoglycerate mutase 1)
- CTSC (cathepsin C)
- DACT1 (dishevelled binding antagonist of beta catenin 1)
- RAB25 (RAB25, member RAS oncogene family)
- FRMD4B (FERM domain containing 4B)
- SLPI (secretory leukocyte peptidase inhibitor)
- S100A9 (S100 calcium binding protein A9)
- PDGFRA (platelet derived growth factor receptor alpha)
- MRS2 (magnesium transporter MRS2)
- TUBB (tubulin beta class I)
- CHIC2 (cysteine rich hydrophobic domain 2)
- TRIB2 (tribbles pseudokinase 2)
